Gene set: LJP006 MCF7 24H-WYE-125132-3.33
Species: Homo sapiens
Database: Enrichr library LINCS L1000 Chem Pert
Set type: genes differentially expressed after treatment with a drug or compound
Resource: https://clue.io/

Up-regulated or higher (136):
ABCG1, ACKR3, AMIGO2, ANK3, ATP9A, BNIP3L, BTF3, C1QB, C1RL, CALCOCO1, CAMLG, CAST, CCDC28A, CCNG1, CCNG2, CCNI, CD163, CDK5RAP3, CIRBP, CLEC2B, CP, CTDSP2, DARS1, DHRS3, DNAJC12,
DUSP1, EFNA1, EIF3E, EIF3F, EIF4B, ERBB2, ERBB3, EVL, FBN2, FCGBP, FOXO3, FOXO4, FXR1, GATA3, GOLGA8H, GPNMB, GRN, H2AC6, HBP1, HES1, HIGD2A, HLA-E, HOOK2, HSD17B11, IER5,
IFITM1, IFRD2, IGBP1, IGF1R, IMPDH2, INHBB, INPP4B, IRS1, JUND, KDM3A, KDM5B, KIZ, KLHL24, LETMD1, LPAR6, LTA4H, LXN, MAFB, MAP2K5, MARCKS, MMP7, MT1F, MT1H, MT1HL1, MT1X,
MTA1, MTUS1, MXI1, MYC, NBR1, NDRG1, NEAT1, NEFL, NONO, NOP53, NR1D2, NRN1, NSA2, NSG1, OPHN1, ORAI3, PAEP, PDZK1IP1, PHB2, PIGP, PIK3IP1, PLCB4, PLEKHA5, PNRC1, QARS,
QPCT, RALGDS, RAP1GAP, RAP1GAP2, REG3A, RIN2, RNASET2, RPL31, RPL38, RPS11, RPS14P3, SAT1, SCAMP1, SDCBP, SELENOP, SERPINB1, SERPINF1, SH3BGRL, SNHG32, SPATA20, SPSB3, ST6GALNAC2, SYF2, TARBP1, TCFL5,
TNFSF10, TPP1, TSC22D1, TSC22D3, TSPAN31, TXNIP, VAT1, VNN1, WDR45, ZNF277, ZNF91

Down-regulated or lower (74):
EBP, TIMELESS, HSPH1, HOXC10, EIF1AX, TSPYL5, POLE2, GINS1, CYCS, CKS1B, PRPF4, PHGDH, MYBL2, MSMO1, TCL1A, CDC6, PARP2, CDC25A, ACOT7, DTL, CENPU, SLBP, SERPINE1, HAT1, DHCR7,
MCM5, ACLY, BIRC5, PCOLCE2, ICMT, ISOC1, TK1, MCM10, FEN1, CYP4B1, TNC, BAG2, POLR3K, SKP2, TUBB6, GINS2, RFC3, ODC1, MARS1, GLIPR1, NTRK2, FAS, RANBP1, MELK, SEPTIN11,
NQO1, MYCBP, MRPL12, RAB5IF, FGFR2, PYCR1, DNAJC9, TYMS, EREG, USP7, ANK2, SMC1A, LAPTM4B, IGFBP2, ENO1, CDK2AP1, PNP, MRPS12, TFRC, CCNA2, SQLE, NETO2, PCNA, RRM2
